# Glioblastoma Derived Xenograft Primary GSE127274 1

Organism: Homo sapiens
Source: Enrichr library RNAseq Automatic GEO Signatures Human
Set type: genes differentially expressed between conditions of a GEO RNA-seq study

Up-regulated or higher (250):
TSPAN7, KRT8P5, RPL4P3, ATRNL1, GATM, DNAJA4, SUCLA2, MAP6, AFG1L, CAND2, GAPDHP44, SMOC1, RP11-615I2.3, GNPDA2, NADK2, DGKI, MT3, GRB14, EEF1A1P12, WNT7A, GPR37L1, PCDHAC2, KCNJ6, ARAP2, RP11-759L5.2,
FTH1P2, CDADC1, CENPV, GRIK5, RPS23P7, EIF3FP3, ACTG2, XPR1, PLEKHA6, CNN2P10, CHL1, CRIP3, PAX6, CAB39L, DAAM1, RNF13, PPP1R1A, EPHB6, ZNF625, HNRNPA1L2, TMEM9B, POLR3B, PCDH10, GAPDHP65, AQP4,
PNPLA8, ALDH6A1, SESN1, FAXC, PDIA3P1, ZNF287, SIDT2, TFPT, NDRG2, HEPACAM, MYL9, CLCF1, GPR137B, ZDHHC17, RP11-560G2.2, TP53INP1, KLF9, SLITRK3, VPS53, PGBD5, ETFRF1, CPE, MATN2, RNF19B, HSPA2,
RPL24P4, RPL3P2, HEATR5A, POTEKP, NSG1, GRAMD1C, CTC-260E6.2, ATP13A4, CAMK2B, MAPRE3, SEMA6C, ANK3, ZNF583, SORBS1, NR2E1, FTH1P5, MON1A, CASP12, REEP1, FLT1P1, UBBP4, PLP1, ANKS1B, SOCS2, GPX1P1,
IMMP1L, VPS36, CA2, MBP, FBXL3, WDR7, RPL4P4, SLC24A3, TUBAP2, EEF1A1P27, LDHAP7, PLK2, NBPF3, FAM184B, NXT2, PBX1, DHRS1, RGS8, HSPA4L, SHF, GSTM5, DIRAS2, FMN2, TRAPPC14, POU3F4,
MYO6, GSTA1, RP11-347C18.1, POU4F1, RCBTB2, MAPK10, LUZP2, ME1, FBXW7, FGF9, CAMK1, CRYAB, TMEM168, ST6GAL2, ERO1B, PREX2, E2F5, MYH11, ARHGEF4, NALCN, MID2, EEF1A1P16, VAV3, HDHD2, MPPED2,
SIX3, MASP1, RPLP0P6, TTC3P1, SLC27A4, PRPS1, MTND5P10, RCBTB1, MYO5B, FAM135A, BMAL1, AHCYL2, GABRA3, STX8, PPIAP22, FRMD3, KLHL26, ULK2, SGPL1, COBLL1, KMT5B, ATP8A1, RHOB, FBXO30, PDE1B,
KPNA3, GPR137C, GABRA4, WNK2, GLUD2, GNAZ, HSPA1L, HS3ST3B1, DMD, DCLK1, ABCB1, PTCHD1, BASP1, RABGAP1L, ZNF793, FGFR2, SPRED3, ITGB1P1, GADD45G, FAM78B, GPHN, NDFIP2, PHLDA3, TTYH2, RP1-192P9.1,
PCDHB4, PCBP3, UGT1A6, SAMD14, GJA6P, ANXA3, BAZ2B, SDC4P, PC, PROX1, TDRD3, KALRN, SNX10, TRAF6, GAPDHP63, GRK3, DES, AZIN2, RP3-486I3.4, TUSC3, ZBTB20, QTMAN, RP11-543E8.2, MPP1, HNRNPA1L3,
IRAK1BP1, MEIOSIN, SERF1B, ABCD2, ABCA1, RP11-343B5.1, TTBK1, STOX2, SAP18, OSBPL6, ESD, EEF1A1P5, STMN2, RP5-837J1.1, EIF3EP1, RALGAPA1, CACHD1, RXYLT1, PSAPL1, EPM2A, LRRTM3, PDE1A, GAPDHP51, SORCS2, SLC1A2

Down-regulated or lower (250):
ABCF1, AC243587.1, AFMID, AGPAT2, ALG3, AMH, AMPD2, ANKRD11, ANKRD36B, APOD, APRT, ARID5A, ARRDC2, ASMTL, ATAD3B, AVL9, B4GALT6, BACE2, BAHCC1, BCAM, BCCIP, BLOC1S4, BPNT2, BTN2A2, BTN3A1,
C12orf75, C14orf132, CA5BP1, CA9, CABLES1, CCDC102A, CCDC86, CCNDBP1, CD37, CDC42EP2, CDON, CEBPB, CECR7, CFAP410, CHAC1, CHRAC1, CISD3, CIT, CNNM4, CPPED1, CPT1B, CRYZ, CYP2R1, DAGLB, DCAF4,
DGLUCY, DHCR24, DHCR7, DHRS4, DNASE1L1, DOK3, DRD2, EBP, ECHS1, EHD3, EIF3L, ENTREP3, EPHA3, ERGIC1, ERICH1, ESYT1, FADS1, FADS2, FADS3, FANCA, FASN, FDFT1, FGFR4, FOCAD, FOXG1,
G3BP1, GAA, GATD3, GCN1, GFPT2, GLI3, GPR176, GPX8, GSTO1, GSTZ1, HCN2, HEXD, HMGA1, HMGN2P5, HMOX1, HS6ST2, HSD17B7, HSF4, ICAM5, IFI44L, IGF2BP2, IMPA2, IPMK, IRF3, IRS1,
ISY1-RAB43, ITGB3, KIF20B, KLF2, LARP1, LDHAP4, LDLR, LMNTD2, LPCAT4, LPP, LRIF1, LRRC75B, LSS, LY6E, MADD, MAMLD1, MEOX2, METRNL, MFAP3, MMAB, MMP17, MNAT1, MOV10, MPI, MRGBP,
MRPL23, MRPS17, MRPS18B, MTHFD2, MVK, NAPRT, NBEAL2, NBL1, NCAPD2, NDUFAF3, NFATC1, NID2, NIPAL3, NOB1, NOL3, NPAS2, NPC2, NPM1, NRIP2, NTSR1, OAS2, OCEL1, OGFOD3, OSGIN1, OTULINL,
PCBD1, PCDH20, PITX1, PLAUR, PLXNB3, PNPLA3, POLR3G, PPFIBP1, PPP1R3B, PRPH, PSME1, PSMG1, PTPRU, PYCR1, QPCTL, RAB11FIP4, RAB20, RAB3IL1, RARG, RASSF7, RCAN3, RCN1, RCN3, REEP4, RGS3,
RIPOR1, RNPEP, RP1-152L7.5, RP11-438J1.1, RP11-465B22.3, RP11-466H18.1, RP11-61L23.2, RP11-949J7.8, RPP14, RPS2P5, RTL8B, S1PR2, SAMD5, SCML1, SEC14L2, SERPINB8, SERPINF1, SERTAD3, SLC1A5, SLC25A38, SLC25A43, SLC26A6, SLC29A2, SLC2A5, SLC2A6,
SLC38A1, SLC3A2, SLC7A5, SLCO4A1, SOD3, SPHK1, SPRY4, SPTLC3, ST3GAL1, STARD4, STK10, STK35, STRA13, SYNGR2, TBC1D22A, TBC1D4, TK1, TKT, TMEM179B, TMEM268, TMEM39B, TNS2, TOMM34, TOX, TRAF7,
TRAPPC6A, TRIB3, TRIM25, TSPAN4, TSPO, TTC12, TTC31, TUBGCP2, TYW3, UBE2Q2P1, UMAD1, UQCC3, USP36, VCAN, WASH7P, WDR54, WDR89, WIPF1, WNT7B, YJEFN3, ZFYVE28, ZNF438, ZNF598, ZNF618, ZNG1E

Study: GSE127274
